CPC006 HT115 6H-ku-0063794-10.0
Homo sapiens, Enrichr library LINCS L1000 Chem Pert

Set type: genes differentially expressed after treatment with a drug or compound
Resource: https://clue.io/

Up-regulated or higher (58):
ZNHIT3 FAM13B CCDC25 EPOR SLC14A2 ALG12 AMACR COL4A3 IGF1R HK1 PKIG CLDN15 ZNHIT2 H2BC8 DCTD ZNF79 C6orf62 C1orf35 ATP5MJ CCDC15 HAUS5 ARHGAP33 ZNF783 MTCL1 GABBR2
ATAD2 DTNA EBP CAPN10 ANXA2P2 CDC42BPA KIF15 APBA1 CASP6 NPHP4 CPN2 DMWD CCR3 BMP10 ZNHIT6 CYP51A1 ANXA2P1 ZNF787 MPC2 DDR2 HBB GLRX CACNB1 CAMK2B CDC14B
ARIH1 HAVCR1 ISL1 ATG3 DUSP11 ANK2 RRAGA LINC00472

Down-regulated or lower (66):
- DEXI (Dexi homolog)
- SIKE1 (suppressor of IKBKE 1)
- HPRT1 (hypoxanthine phosphoribosyltransferase 1)
- MYC (MYC proto-oncogene, bHLH transcription factor)
- PKLR (pyruvate kinase L/R)
- HEBP1 (heme binding protein 1)
- EIF2B2 (eukaryotic translation initiation factor 2B subunit beta)
- SH3BP5 (SH3 domain binding protein 5)
- ZNF586 (zinc finger protein 586)
- SOX11 (SRY-box transcription factor 11)
- DSG2 (desmoglein 2)
- AHCYL2 (adenosylhomocysteinase like 2)
- BTG3 (BTG anti-proliferation factor 3)
- WSB2 (WD repeat and SOCS box containing 2)
- BCAT1 (branched chain amino acid transaminase 1)
- DNPH1 (2'-deoxynucleoside 5'-phosphate N-hydrolase 1)
- CD86 (CD86 molecule)
- ASGR2 (asialoglycoprotein receptor 2)
- ATP6V1D (ATPase H+ transporting V1 subunit D)
- NAXD (NAD(P)HX dehydratase)
- ASXL2 (ASXL transcriptional regulator 2)
- HLTF (helicase like transcription factor)
- RPL18 (ribosomal protein L18)
- BZW1 (basic leucine zipper and W2 domains 1)
- EPHX2 (epoxide hydrolase 2)
- CHI3L1 (chitinase 3 like 1)
- APOC4 (apolipoprotein C4)
- FXYD5 (FXYD domain containing ion transport regulator 5)
- WNT7A (Wnt family member 7A)
- PAPPA2 (pappalysin 2)
- AP1M2 (adaptor related protein complex 1 subunit mu 2)
- DCAF7 (DDB1 and CUL4 associated factor 7)
- IL16 (interleukin 16)
- DNASE1L1 (deoxyribonuclease 1 like 1)
- CA12 (carbonic anhydrase 12)
- PSIP1 (PC4 and SRSF1 interacting protein 1)
- DRAP1 (DR1 associated protein 1)
- EED (embryonic ectoderm development)
- CD58 (CD58 molecule)
- CNIH1 (cornichon family member 1)
- PLXNA1 (plexin A1)
- RFX1 (regulatory factor X1)
- ADCK2 (aarF domain containing kinase 2)
- EDA2R (ectodysplasin A2 receptor)
- CBFA2T2 (CBFA2/RUNX1 partner transcriptional co-repressor 2)
- STMN1 (stathmin 1)
- DPY19L2P2 (DPY19L2 pseudogene 2)
- NOTCH1 (notch receptor 1)
- LDAH (lipid droplet associated hydrolase)
- BATF (basic leucine zipper ATF-like transcription factor)
- REEP4 (receptor accessory protein 4)
- DNAI2 (dynein axonemal intermediate chain 2)
- MELK (maternal embryonic leucine zipper kinase)
- HSPH1 (heat shock protein family H (Hsp110) member 1)
- PRR15L (proline rich 15 like)
- BFSP2 (beaded filament structural protein 2)
- SSTR3 (somatostatin receptor 3)
- SMC4 (structural maintenance of chromosomes 4)
- ACKR4 (atypical chemokine receptor 4)
- CACYBP (calcyclin binding protein)
- CAPZA2 (capping actin protein of muscle Z-line subunit alpha 2)
- CDC16 (cell division cycle 16)
- PRLH (prolactin releasing hormone)
- PHGDH (phosphoglycerate dehydrogenase)
- CMA1 (chymase 1)
- HLF (HLF transcription factor, PAR bZIP family member)
